MET_knockout_260_GSE25583
Homo sapiens, Harmonizome dataset GEO Signatures of Differentially Expressed Genes for Kinase Perturbations

Study: GSE25583
Link: http://www.ncbi.nlm.nih.gov/geo/query/acc.cgi?acc=GSE25583
Set type: kinase perturbation
Association: gene-kinase associations by differential expression of gene following perturbation of kinase
Measurement: gene expression by microarray

Increased expression (300):
SDHD, PRELP, IKBIP, S100A10, PLVAP, IL6ST, LEPROT, CHMP5, AP1AR, TIMM44, ATP5F1A, PMPCB, ACP6, COPG1, ETS2, OTUD6B, ZNRF2, ABHD17C, EMC7, CSRP2, EIF4A1, PIP4K2C, PDE8A, R3HDM2, STEAP2,
RAB28, PHAX, CD53, EXOSC6, CLIP1, PLS3, ACER3, RPL5, RHOB, C12orf57, RPUSD4, ADAM9, XPC, TUBB4B, SLC15A3, ACTR3, MRPL52, GHITM, PPP1R2, VBP1, DOLK, ITIH2, PFDN2, NDUFB5, SRSF9,
NTPCR, FTH1, VAPA, HNRNPL, SQOR, EIF4A2, MIF4GD, ARPC3, LSM2, SELENOK, NDFIP2, KPNA1, CD164, CMAS, PDLIM1, GAA, TGFBI, KRT8, CS, H3C2, RABGGTB, MTREX, MAPKAPK2, SMU1, FAM107B,
SGPL1, PRMT3, ENG, PPIF, TRIM41, TBC1D25, PPP3R1, F2, COX7A2, LUM, ITIH4, ATP1B3, ATL2, HGF, NEO1, RTCB, NDUFA2, FCF1, NNMT, ARFGAP2, YWHAG, COMMD9, MAPK11, LAMTOR1, APOH,
SPAG9, CTNNB1, ICMT, TUBB6, KPNB1, CKAP5, DAZAP2, LAMP1, OAZ1, COL4A2, TNFRSF12A, ABCE1, SEC24B, SLC30A6, ILKAP, ATP6V1D, TMEM11, TNFAIP1, CCT8, WBP4, RHOC, VPS36, SLC23A2, MAN2A1, RPL7L1,
BROX, RER1, SLC25A3, RPL35A, SEC11C, GNL2, MYL6, YLPM1, GOT1, COX14, F8, RIPK4, IL10RB, CTSB, CLDN2, BTBD1, FBL, TRIP6, ZFAND3, RAB5C, MORF4L2, TAF13, CD81, STK39, CTNNA1,
RPS10, SPAG7, KLF2, COG2, DDX18, DYNLT3, OSMR, SLC40A1, ID2, NDRG3, PDGFRA, MARS2, RPS9, RERG, TIMM10, TXNDC12, TRAPPC4, CYTH3, TSEN15, TMEM65, SEC24C, CHMP4B, MAGOH, ATP6V1B2, SMIM12,
KATNA1, TMEM259, PLEKHA3, NCBP1, EMG1, TDO2, DENND1A, INHBB, SAT1, GNAI2, PCK1, DCAF13, KIAA0232, EMILIN1, LYVE1, RIOX2, BLCAP, PPFIBP2, KAT7, OSER1, ALS2, MDFIC, YWHAB, APMAP, AGPAT3,
PSMG2, MXRA8, PPP6R3, EVI5, OSBPL8, HDAC2, RBP2, NPM3, CDC42SE1, ARL8A, CNNM2, USP14, C1QA, AKAP12, HAT1, TEX2, RPL22, EIF4H, PGAM5, UTP11, ANKRD39, VMA12, FCHO2, TINAGL1, POLR1H,
RAB8B, HOOK2, C5orf15, KPNA3, KTI12, RAI14, IDH2, LAMC1, EIF4ENIF1, IST1, ING4, DTNBP1, BZW1, PLD3, RECK, CLMN, DDX54, TMEM43, C9orf40, LRP6, GARRE1, KLHL18, DLD, ALDH6A1, SAMD4B,
MAP2K4, MRPL20, HNRNPDL, HLA-DOA, CYP4B1, METAP1, FHL1, WFDC1, LIMA1, THBD, PIAS1, MAP4K4, SRPRA, THUMPD1, SMPD2, SNIP1, NMD3, PFN2, HPS3, TTYH2, SLC30A1, FGFR1OP2, EPS8L2, PDK4, NCEH1,
DUSP1, UBAP1, LSM5, USP3, BRK1, SF3A1, EPB41, CTSS, SLC7A8, E2F3, SNRPB, FTSJ3, PCGF1, ENC1, SRP14, TFIP11, DIAPH1, SLC38A4, ARIH1, ADGRE5, APPL1, ARPC4, H2AX, MED4, TNFAIP8

Decreased expression (300):
FHIP1A, RNASE9, IFITM3, LRP10, CNKSR2, BCKDHA, LAX1, GOT2, CCR6, TRIM8, CENPB, RAB2A, WHR1, MFAP5, CEP295, F11, STARD5, NR4A1, CD274, AREL1, ARHGAP25, SIPA1L1, APOC4, ACTR5, OLFML1,
RUSF1, THBS4, OGFOD3, NELFB, LSM4, TLCD1, WDR24, PPP1R14D, ERG28, LTB, GCGR, LY86, ZNF521, DDAH1, TUBG1, ANAPC16, TALDO1, ARL16, NLRC5, LSM6, MRPS7, IGF2BP2, GORASP1, UNC13B, ACOX2,
TANGO2, PVALB, RAB21, ACBD6, GFM2, ETFB, CDO1, GATC, RNPEPL1, TOPBP1, STX5, RPS6KA1, NDUFA10, PARK7, ADGRF2P, IRAK3, ECHDC3, IVD, FKBP8, TUFM, PTTG1IP, MMP10, HGS, AP4B1, MED16,
SLC35B1, NAT9, SELL, COPA, FREM1, UGGT1, KAT8, CELA1, GSTZ1, GJB1, DIABLO, TMPRSS2, TAP1, DNAJC3, FBXO31, RAB4A, SAP30L, GNAQ, FGA, SYBU, IKBKE, LRIG3, DELE1, ADCK5, ATG5,
TCF25, HGFAC, GATA5, CRYBG1, NPEPL1, RP9, PEX26, SLC1A7, MTTP, DRG2, SKIC2, RPN2, MINDY1, NRDC, PLGRKT, PSEN2, MRPL14, NAPB, NDUFV2, RSRC1, ARAF, ARF1, BMP1, CD276, RAB31,
ZNF665, FAH, NMRK1, SELENOH, PARVA, PSMB9, ZBTB5, ESYT1, RAP2B, BABAM1, TMEM147, GRHPR, ACAA1, WDR83OS, PPA1, RYK, BOLA1, PPP3CB, RAB12, ETV3, AGPAT5, BCS1L, TXN2, DOCK4, ENTPD4,
GOLGA3, KLHL1, ATPSCKMT, NANS, ZNF394, CINP, BCO2, RNF123, KRAS, AKAP7, MTHFD2, VPS54, TBCB, DUT, BTBD6, PSMB1, GPRC5A, DECR1, GARS1, APOBEC1, TMBIM6, CENPL, AXIN2, SCLY, TTPAL,
NUP43, ZNF585A, SULT1C3, UXT, LRRK1, SORL1, BBS4, S100A6, ZNF213, MTMR4, POLR2J, PHETA1, MYL4, NT5C3A, UBTD1, CENPK, TMEM39A, CLEC4D, PRPF18, ABCB8, C12orf43, ZFPL1, RAB3D, HPD, APOA1,
LGALS8, PPM1M, ERMP1, LANCL1, RIN1, B4GALNT4, ZDHHC9, DTX2, INF2, INSL6, GPD1, SIRT3, RAB32, CDK19, GJD2, CCL3L3, MZT2A, FCHSD2, SLC45A4, SGF29, MON2, GBP4, UBE3B, NIPSNAP1, TRAF4,
RIPK1, DALRD3, MTBP, NGEF, UBA7, SERPINF2, SLC17A9, EXT1, MAP3K1, H3C4, SELENOI, PDPN, ERCC1, BAAT, C2, TENT4A, MCM10, MRPL17, NUDT22, RXRB, IL17RC, SLC7A5, FASTKD4, FOXQ1, DHRS7B,
TXNRD2, ZNF771, AMZ2, MIEN1, COMMD4, GALT, NOA1, OR51S1, ZFYVE1, CHCHD1, DAP3, DEXI, POLR1G, REXO1, KIAA0513, ISYNA1, PHOSPHO2, GUK1, ZSWIM4, IP6K1, ALG3, DRAM1, RAE1, EPC2, TIMM50,
CILK1, TMEM268, HSPBAP1, METTL27, SLC2A6, SLC8B1, POGLUT2, ISCU, RUBCN, GFUS, ZNF316, DPP3, TRIM11, IFT81, ASGR1, MYD88, COA8, UBE2D2, CXCL2, POLDIP2, HAAO, CDR2, PCSK7, TRMT61A, HSD3B7
